Organism: Homo sapiens
Source: Enrichr library LINCS L1000 Chem Pert
Set type: genes differentially expressed after treatment with a drug or compound
Resource: https://clue.io/

Up-regulated or higher (54):
RGS1, DCN, PTGER4, BHLHE41, DUSP5, FAS, PSD3, TSC22D3, PIK3C2B, ZNF217, IGF1, NR4A2, NR4A3, SRPX, NR3C1, CD69, CCNG2, TGFBR3, BHLHE40, CELF2, ABCA8, NEAT1, INSIG1, MGP, GADD45A,
MAGEA6, PRKACB, DUSP4, ADAMTS1, ZFP36, KLF9, DDIT4, CEBPD, SIK1, KLF6, ARL4C, TIPARP, MAGEA3, OSR2, MYC, RGS2, LPAR6, HES1, TGIF1, IER3, GPNMB, MAGEA12, CREM, CLEC2B, ATF3,
NFIL3, GADD45B, GDF15, AHNAK2

Down-regulated or lower (30):
NREP, TLK2, HSPA1A, DICER1, CDH11, MAGED1, IGHM, MMP12, CALM1, HMGCS1, NPR3, PRKCA, THAP11, EIF1AY, DDX3Y, DHRS2, CEACAM6, ALDH2, ZNF652, AQP3, BEX1, PKP1, TFF3, NEFH, CD99,
FABP5, KRT5, ANO1, COCH, CST1

Gene set: LJP006 MDAMB231 3H-QL-X-138-10
